THOC7
Homo sapiens, Harmonizome dataset CM4AI KOLF21J CRISPRi Gene Perturbation Atlas

THO complex 7.  (NCBI Entrez Gene Database, 80145)

Set type: gene perturbation
Association: gene-gene perturbation associations by differential expression of gene A following perturbation of gene B
Measurement: gene expression by RNA-seq

Increased expression (336):
ZNF630 PEMT NTN1 RNF215 HASPIN INTS5 H2BC21 CCDC15 ZAR1L FES MYH2 GSTM3 ANKRD24 MOCS1 DEPDC7 TICAM2 MAFK CRLF2 CNN1 CALHM6 NEU1 C2orf81 NBPF3 CCDC126 NUDT14
SLC29A3 SBSPON NOMO2 TENT5D SLC4A10 ECSCR ZBTB32 CRIP2 LMBRD2 KLHL10 IRF6 ADGRL4 KLHL3 ZNF888 CDNF BTK MYRF ATG9B NXPH3 EGFL6 CDK5RAP3 TIPARP MAMSTR MYT1L ZNF174
TMPRSS11F ZNF17 CSRP1 CILP2 IZUMO3 ZNF559 SCN2A CES2 PKD1L1 TERT ETFBKMT ASPG NAGA FBXO8 C19orf38 TGFB2 H2BC7 CA4 DRP2 ZNF550 ZBED8L SLC3A1 PRLR KCNE3 TBC1D8B
EML6 HLA-DPB1 EFNA1 TCHP MYBPC1 IQCE IQCC MRPL53 RNF166 TFPI2 GSTM4 TMEM171 CCDC142 HBA1 IL17RE CACNA1F MEF2C DPYD RRAS NFIL3 SCPPPQ1 RAMAC ITPRID2 SLC7A14 FAM13C
VN1R1 MGAM KCNQ4 ELOVL2 STX1A SH2D2A ATRIP LTBP3 TFF3 TMEM196 TEP1 BEST2 FBH1 H2AC8 SPMIP5 TMEM278 TBC1D3I CHD9NB MSANTD7 CFAP96 SHISAL2A MINDY4B MARCHF11 CCDC196 H2BC17
CFAP161 DYNLT4 PHETA2 TMEM35B SHISAL1 PNPLA5 LRRC71 CBLN3 ACTA1 RHOBTB2 ACMSD BIK SERTAD4 ZBTB16 TLE2 PTPRN OR1F1 RHOXF2 DDX60L TMEM9B CDX4 SLC35D3 SCRG1 TMEM231 PPIL6
BCDIN3D ARHGAP15 GLIPR1L2 ZFP3 CCDC120 GNPDA2 PRR19 LECT2 KCNT1 C1QTNF7 RUNX1 BBS12 ZNF28 TIFA UBXN8 KCNAB3 SPSB1 LRRC36 CDHR2 DUOX2 DNAJC12 ZNF624 ZNF628 NPFFR2 SERINC4
HTR1E DOCK10 CBX4 CBX7 PSKH2 HSD17B1 TRIM52 EMP1 TBXA2R PCP4 ZNF784 CRTAC1 MRPL49 RAI1 C22orf15 TFAP2C TMEM102 TSNAXIP1 CPEB2 CNTF NXNL2 HDAC11 ZNF546 PRKCSH EFCAB9
C11orf98 ESYT3 KIF6 DRD2 TMBIM1 LMOD1 CPXM1 CTSK CALCOCO1 CDH20 DCC RAB27B C8orf34 INMT ERVV-2 GPR149 NLGN3 UNKL SHANK3 TTC29 RAB33A CCDC175 INSM1 SVOPL WDR91
P2RY12 TEKT3 LIN7B KCNK2 P2RX5 PROK2 IGF1 RELB ABCB5 ITGB4 ARL9 EPHA5 RBM20 KIFC2 TSPYL2 INPP1 UPK1B NRSN1 DNAH7 DGKG ZNF165 SLC22A6 GRIP2 SGSH SPON2
STK31 C2orf76 MYO1F SZT2 GPR171 DGKA ST8SIA2 TMEM184A TRAF6 DHRS1 ZNF487 RHOV TPO FAM81B SMCO2 CTDSP1 C2CD2L PRSS27 MYCBPAP ADH4 GALE NECAP1 DPPA3 NRN1L ZBTB33
CBY3 GABRQ CASS4 STK11IP ZHX3 JMJD7 NAP1L5 KANK4 KIF24 TOMM40L CACNA2D4 CIART ZNF157 TMEM86B ITPKB PURA MGAT5B ZNF214 SH2D3C BRICD5 ZFP69 CNIH4 EOLA2 PLAC8L1 HNMT
SLC1A3 DPPA2 PJVK CHTF18 FN1 ARMC10 SEMA6C NBPF19 ZBED1 ZNF300 DERL1 TXNDC5 ZNF85 RO60 SH3YL1 MRPS27 RDH10 FAM177A1 ZNF8 ZNF561 RBM15B HDAC6 FZD3 IGFBP4 NINJ1
SCD CLPTM1L LMNA POLG MIS12 COG6 HAT1 KBTBD7 MSN NDRG3 PHF10

Decreased expression (160):
ZNF143 GEMIN6 ZNF282 LIMD1 SRPRA EXOSC5 TFIP11 BSCL2 C1orf116 ZNF385A DUS3L CALML4 ZNF502 EIF2B2 CCDC8 ANKRD30BL ZNF668 FADS3 TYK2 ZNF35 CEBPD ABCA1 SLC37A4 TMEM129 ALG14
SMC1B AMDHD2 TMEM63C EFNA3 MSS51 ARMCX5 CENPT PLBD1 NXPH1 CATSPERG NPY1R ZNF335 RNF212B NUMBL PDGFC SLC35A4 SLCO4A1 RAB6B TRIM9 SCRN2 PAQR9 GSDMD PLEKHA2 NPHS1 RAD9A
MOSPD1 PBXIP1 ZNF267 NOX4 EXOC7 NKAP DDX51 SORBS3 PIAS4 ZNF589 DDHD2 SLC50A1 ZSCAN12 RHOXF1 CREB3L1 EEPD1 AFF1 USP31 TXLNA CUX2 MRPS14 NEFM TRIM23 NR1H2 FBN2
ROCK1 SHPK RPL36AL DHX32 ALKBH3 COL24A1 SETD4 SYT16 NDUFC2 TMC7 STYXL1 ARHGEF10 KIF4A TRA2A TEX30 EFS SDHAF4 SDK2 H2AC12 HPS5 PLS1 MLH3 DUSP11 MRPL48 EYA1
RANBP10 GALNT10 EXOSC4 FHAD1 CUL4B DPF1 MMP14 TRHDE RAB33B MEIOC ADAT2 TMEM87B COG1 CA14 AATF NXPH2 TRABD2B DPP6 TLN2 H4C5 RAB42 FOS BCL6 ZNF574 KHDRBS2
C1GALT1C1 SLC25A27 NXT2 PARD6A SLCO4C1 RGL1 SLC2A12 TNS1 MTRR ZC2HC1C FN3K MMP24 GABRP RALBP1 ABHD2 BAG2 DUSP7 ZNF41 GRK6 XRCC3 FDXR TOLLIP GET1 DTWD1 SHROOM3
CYB5B POLR2A SPPL3 NAXE FBXL19 RNF180 ADAMTS6 IFRD1 GPLD1 FAM53C
